Allopurinol_NCI-H1792
Homo sapiens, Harmonizome dataset Tahoe Therapeutics Tahoe 100M Perturbation Atlas

Allopurinol perturbation in NCI-H1792 cell line (Tahoe Therapeutics)

Set type: drug perturbation
Association: gene-drug perturbation associations by differential expression of gene following drug perturbation
Measurement: gene expression by RNA-seq

Increased expression (100):
PCBP2, USP34, KDM2A, EEF2, AKAP12, GRB10, HSP90AB1, CXCL8, HIVEP2, GPRC5A, TRIO, SDK1, MYC, FAM13A, GOLGA4, PPP1R15A, RBM39, AGAP1, NAV2, ANXA1, ABL2, VEGFA, ADM, RBMS3, FN1,
IGFBP3, RUNX1, KMT2C, FNDC3B, GBE1, PRRC2C, ESYT2, EFNA5, RICTOR, LDHA, CALU, APP, ATXN1, SEC31A, EIF3B, HNRNPA1, SMAD3, AKAP9, MYH9, UBR4, DOCK5, FHIP1A, GFPT1, ARF4, ERRFI1,
EGFR, TTC3, UBR5, NAMPT, SERPINE1, FAM107B, NBAS, ANXA2, RERE, NFATC2, MAP2K1, YEATS2, TMSB4X, PLOD2, SUCO, PRELID2, MARCHF3, SEC24A, BACE2, FBXL13, SETD5, MCL1, TAS2R14, EZR, ANXA5,
COG5, DYNC1H1, FAM20C, TSPAN5, EIF3A, ZNF638, COPA, PTK2, SRP54, RAB5A, RB1CC1, P4HA1, ANO6, KIF5B, ASCC3, RABGEF1, CABIN1, HELZ, YME1L1, HNRNPDL, FLNB, BNIP3L, CSDE1, HSPA8, LIMCH1

Decreased expression (100):
- GAPDH (glyceraldehyde-3-phosphate dehydrogenase)
- TMSB10 (thymosin beta 10)
- FTL (ferritin light chain)
- HSPA5 (heat shock protein family A (Hsp70) member 5)
- RPLP1 (ribosomal protein lateral stalk subunit P1)
- HSP90B1 (heat shock protein 90 beta family member 1)
- GLCCI1 (glucocorticoid induced 1)
- RPL35A (ribosomal protein L35a)
- NTN4 (netrin 4)
- RPS19 (ribosomal protein S19)
- ITGA2 (integrin subunit alpha 2)
- NRP1 (neuropilin 1)
- KYNU (kynureninase)
- RPS21 (ribosomal protein S21)
- MT2A (metallothionein 2A)
- S100A6 (S100 calcium binding protein A6)
- HIF1A (hypoxia inducible factor 1 subunit alpha)
- RPS8 (ribosomal protein S8)
- COXFA4L3 (cytochrome c oxidase associated subunit FA4L3)
- PTMA (prothymosin alpha)
- RAB27B (RAB27B, member RAS oncogene family)
- HMGA2 (high mobility group AT-hook 2)
- GNAS (GNAS complex locus)
- RPL34 (ribosomal protein L34)
- TPT1 (tumor protein, translationally-controlled 1)
- RPS24 (ribosomal protein S24)
- NRG1 (neuregulin 1)
- RPL23 (ribosomal protein L23)
- RPLP2 (ribosomal protein lateral stalk subunit P2)
- TIMP1 (TIMP metallopeptidase inhibitor 1)
- GPC6 (glypican 6)
- RPS29 (ribosomal protein S29)
- WSB1 (WD repeat and SOCS box containing 1)
- RPS6 (ribosomal protein S6)
- S100A9 (S100 calcium binding protein A9)
- IER3 (immediate early response 3)
- MARCKS (myristoylated alanine rich protein kinase C substrate)
- SERPINE2 (serpin family E member 2)
- S100A10 (S100 calcium binding protein A10)
- RPL36 (ribosomal protein L36)
- H1-0 (H1.0 linker histone)
- RPL28 (ribosomal protein L28)
- VCL (vinculin)
- RPS25 (ribosomal protein S25)
- RPL19 (ribosomal protein L19)
- RPL11 (ribosomal protein L11)
- RBMS1 (RNA binding motif single stranded interacting protein 1)
- RPLP0 (ribosomal protein lateral stalk subunit P0)
- RPS27 (ribosomal protein S27)
- RPL37 (ribosomal protein L37)
- ANTXR2 (ANTXR cell adhesion molecule 2)
- IFI6 (interferon alpha inducible protein 6)
- RPS20 (ribosomal protein S20)
- HMGA1 (high mobility group AT-hook 1)
- ARHGAP42 (Rho GTPase activating protein 42)
- RAI14 (retinoic acid induced 14)
- SEMA3A (semaphorin 3A)
- ZNF804A (zinc finger protein 804A)
- RPL37A (ribosomal protein L37a)
- ZEB2 (zinc finger E-box binding homeobox 2)
- SPRED2 (sprouty related EVH1 domain containing 2)
- RPL38 (ribosomal protein L38)
- DCBLD2 (discoidin, CUB and LCCL domain containing 2)
- RPS17 (ribosomal protein S17)
- ENOSF1 (enolase superfamily member 1)
- RPS13 (ribosomal protein S13)
- IFITM3 (interferon induced transmembrane protein 3)
- HEG1 (heart development protein with EGF like domains 1)
- LAMA4 (laminin subunit alpha 4)
- ZNF385D (zinc finger protein 385D)
- AHNAK (AHNAK nucleoprotein)
- SYT1 (synaptotagmin 1)
- MAP4K4 (mitogen-activated protein kinase kinase kinase kinase 4)
- ARHGAP5 (Rho GTPase activating protein 5)
- RPS5 (ribosomal protein S5)
- HLA-B (major histocompatibility complex, class I, B)
- GRIK5 (glutamate ionotropic receptor kainate type subunit 5)
- LOC112694756 (uncharaterized LOC112694756)
- RPS14 (ribosomal protein S14)
- RPL27A (ribosomal protein L27a)
- PAPPA (pappalysin 1)
- RPL12 (ribosomal protein L12)
- RPS15 (ribosomal protein S15)
- LGALS1 (galectin 1)
- RPL9 (ribosomal protein L9)
- RPL32 (ribosomal protein L32)
- LRMDA (leucine rich melanocyte differentiation associated)
- RPL17-C18orf32 (RPL17-C18orf32 readthrough)
- ARID5B (AT-rich interaction domain 5B)
- CSGALNACT1 (chondroitin sulfate N-acetylgalactosaminyltransferase 1)
- OSMR (oncostatin M receptor)
- YWHAZ (tyrosine 3-monooxygenase/tryptophan 5-monooxygenase activation protein zeta)
- STXBP5 (syntaxin binding protein 5)
- SEC61G (SEC61 translocon subunit gamma)
- RPS16 (ribosomal protein S16)
- DDX60L (DExD/H-box 60 like)
- AOPEP (aminopeptidase O (putative))
- RPL5 (ribosomal protein L5)
- RPS23 (ribosomal protein S23)
- RPS12 (ribosomal protein S12)
